ABCB7
Homo sapiens, CM4AI KOLF21J CRISPRi Gene Perturbation Atlas, Harmonizome

Up-regulated genes (437):
CCDC39, PLXNB2, C7orf25, CPN1, FMO5, MYH2, HSPA13, NKIRAS2, LYPLAL1, TRPC6, UNC119B, NUP210L, GOLGA8A, CNPY4, CAVIN3, ECHDC3, ZC3HAV1L, CHD9NB, GNGT1, HEXD, S100G, METTL25B, CPM, IFT140, CCDC181,
EXOC8, DDX60L, TLL1, ABHD4, ACBD4, FHL1, NUDT19, C10orf88, PLOD3, EOLA1, PRKD2, FBXL16, SPARCL1, LENG9, ADGRB2, CRY1, ENDOD1, TYW5, DDIAS, F3, ZNF621, LRP11, ASB7, C10orf105, ZFPM2,
DOK6, EGR1, IGF1, ARC, ADAM19, LRRD1, HGF, NNT, CARD10, MGAT2, DHX32, BCL7A, ALKBH7, SHANK3, TMEM14A, ZNF75D, PCYT1B, SAMD13, EDNRA, STARD3NL, GIN1, EFCAB8, CHIC2, CYP11A1, RIPOR1,
PPOX, GPR137, PCIF1, CASZ1, ZNF135, INTS11, TMEM230, SLFN5, MAP3K10, MTARC2, H2AC21, EDDM13, NMI, TTC22, GSTM2, SART3, ZNF713, AFAP1L2, MGAT5B, ABLIM2, EIF3CL, RNLS, IFT57, CDA, WDR17,
TNNI3K, ASIC3, ZNF528, CTCFL, KCNC1, PNLDC1, LAMB1, ZP3, NCAN, AMT, AMPD2, IL15, SRFBP1, SP110, H2BC5, SYPL2, MYO15A, ADCYAP1R1, NMT2, SLC12A6, CNTN3, SDHAF1, CRYM, ARHGEF35, FAM78B,
AMOTL2, IFFO1, IFT27, VTA1, SEMA4A, VPS11, FHIP1B, SMAD7, FBXO32, EFHC1, ITGA7, PCNX3, DENND6B, NAIP, ADPRH, MXRA8, MIOS, RASGRF1, PITRM1, LAMA4, VPS33B, HLA-DOA, SLC25A20, TNFRSF1B, CCDC127,
BTLA, PLSCR4, POLD1, PLD1, SIRT3, ADAMTS17, PCYOX1, CHRM5, CCDC137, WWP2, ZNF723, ARL17B, EFHD1, METRN, FGFBP1, CLDN4, COL9A1, ILRUN, CES3, EPHA6, RAD51D, PFKL, THSD7A, MAP9, VPS37A,
TAF6L, MICB, GTF3C3, C1orf56, DMAP1, PYY, IL27RA, LZTFL1, ZNF343, AKIP1, GLP1R, UBL4A, TUBB4A, GXYLT2, PTPRE, CACTIN, LYG2, SPATA1, RGP1, TAF13, SERAC1, NXPH1, H4C5, SNX15, PRPH2,
LRRC57, ANKMY2, MICOS13, GLIS2, SLC4A11, ASPH, CDH1, WNT5B, B4GALT5, YPEL2, SLC12A1, VSTM5, CFAP251, RUSF1, FCHO1, HSD17B1, ZNF425, BMP6, MYRF, BCL3, CPNE3, SDR39U1, NAA10, AAR2, IL6R,
HBEGF, MESD, AMPD3, TLCD3A, CDC42EP4, CDH11, GOSR2, CNN1, MTFR1L, SGIP1, NPHP4, ERCC5, TMC7, GFY, POLG2, POLR2M, GUK1, VWA2, LRRC61, POLH, BICDL2, RXRB, UNK, ZSCAN31, RB1CC1,
FAM241A, OR14A2, TRAPPC6A, ENO2, SLC30A3, PLCD3, RIMKLA, CAV3, GPR139, TANC1, GINS3, MVD, PPM1K, KATNA1, CALCRL, MON1A, CPLX1, MAN1B1, ODAD2, CHMP1A, PCBP3, OSCAR, CABYR, WNT3, BCAP29,
MYOT, GPR107, GATD1, CMYA5, RASGEF1C, PPP6R1, SLC35D1, ST8SIA4, SNRNP48, GDAP1, ZNF513, ALAS1, NYX, ZNF181, CLIP3, NPIPB11, GNPTG, SLC35A1, CEP152, MSX2, CYP4V2, DNAL1, CYB5R5, LRR1, BACE1,
FOXL2NB, POC5, TSPYL4, MMP26, NBPF14, SPDYE10, BNIP1, MEIOC, RNF212B, GPR143, LEPROT, GYG2, MFSD6, STRIP1, CCHCR1, ABCA5, CFAP221, SANBR, TAC4, GLMP, NOD1, CEP170, TMOD4, ACSS2, MERTK,
GAPVD1, TMEM179, SACK1E, HBA1, PRKAG1, MCEE, TRAFD1, MSH6, ANO7, CLK3, RNF41, BOC, ZC3H3, FAM185A, CREB1, CCP110, NXNL2, TOB1, OSBPL7, SLC22A31, FAM174B, SUGP1, PPARD, ZNF611, LFNG,
SLC15A3, GOLGA6C, QTMAN, ZNF317, DNASE2, TRMT1L, OGFOD3, UFL1, MAF, NPY, PIEZO1, STRA6, NTN1, DEDD2, TLCD1, FA2H, ATP6V1D, ZNF630, NFIL3, TEP1, PTGR2, SMIM13, RBM14, TSPAN7, NMRK1,
PARP6, TMUB1, PTPRZ1, ZSWIM3, PVR, FKBP15, NETO2, VGLL3, CRADD, INTS5, FMN2, ACVR1, CRTC1, CNEP1R1, BTBD8, ATP1B3, SFT2D3, GLIPR1L1, ZNF227, ZNF433, CYP2B6, TRPC3, YBX2, DMC1, FLVCR2,
ISG15, LEMD1, WNT9A, STBD1, DCPS, RIN2, PRNP, SMIM38, ONECUT1, TMEM47, ABHD6, ETFBKMT, ANO9, SLC13A4, ADAMTSL3, NKRF, LPAR6, DOK3, STX12, PLA2R1, RELN, TPD52L1, ZBTB6, CIAO3, MTMR6,
ABCB6, PAN2, FEM1C, PIAS3, NR1H3, ERVMER34-1, CEP63, MIS12, DUSP5, TNIP1, TRAPPC6B, NME6
